Organism: Homo sapiens
Source: CM4AI KOLF21J CRISPRi Gene Perturbation Atlas, Harmonizome

Up-regulated genes (218):
SPINK13, PSCA, DNAJC22, LRRC75B, OXCT2, NPY2R, RIBC1, LIAT1, HASPIN, MS4A15, TOM1L1, RASA4B, ABCC9, CAD, CXCL14, FRK, SLC6A5, CD38, TP53BP2, PTPRD, CD8B, TMC2, RSPH10B2, AQP8, UPP2,
ZFP57, CYP2J2, FLNA, ACRBP, VIT, CARD6, KLK7, MOV10L1, NPPA, CFAP184, ASAH2, LYAR, CCR6, CARNS1, ZNF865, SCN2B, FGFBP1, NDRG1, OPRL1, IFT57, MIXL1, KCNJ8, CFAP90, LOC124902436, LY6K,
SP7, SLK, FAM90A26, EFCAB9, FCRLB, PDC, ETV7, AKR1B15, MEIG1, CRIP1, NGB, SMLR1, TMSB15B, CYP2A6, KLHL31, ZNF282, FUT6, TSBP1, TTC36, PRRT4, PRM1, CCR9, MSX1, MAFA, DPH7,
SLC37A2, EFCAB5, CFAP20DC, GH2, BSND, CDH17, DUSP15, RAMP3, TNFRSF6B, PLCXD1, PNPLA1, MYOM3, C6orf118, CHCT1, TEX46, HECTD1, LTF, C7, CRHBP, USP50, LYSMD1, UPK3A, SLC12A3, LYSMD2, MYO16,
IFIT5, CCR8, ACTR3C, H2BC11, EYA4, WNT9B, HPX, ARHGAP18, MUC6, PRDX4, TPH1, DLK2, GRAPL, SCNN1B, CCL27, PLPP4, FUT3, GPR52, PDE4A, RASGRP3, FAM178B, TEX29, ZBTB14, EFCAB12, SLC8A3,
LRRC55, GPRASP3, TEKTIP1, HIGD1C, PIK3C2G, H2BK1, GPR26, KREMEN1, ABCA12, STRIT1, LOC114841035, ICAM2, CRYGS, SPAM1, CPVL, ASGR2, GNAT3, ALOXE3, CELA3A, STKLD1, CLCA2, NRM, PARP10, NR1D1, CA9,
BMP2, ZEB2, NXPE2, TSSK4, FETUB, GATA3, KCNH4, CRYBB2, TMEM184B, ORM2, MS4A3, MYCBPAP, HPCAL4, TBC1D10C, TMEM271, CIROP, SMIM22, ITIH6, FCN3, GEMIN6, CLRN2, RORC, PRR15L, B3GNT3, IFIT1B,
ZNF770, CFAP97D1, KCNA5, KRT222, ART5, KCNS1, PRB2, MITF, WNT7B, FOXD1, NDUFS1, FBLIM1, SLC22A6, PLK5, LPIN2, SERPINA10, FNDC1, TTC3, TNNI3K, SMTNL1, SLC5A4, GOLGA6A, CD177, FSD1L, RTL9,
GOLGA8J, TBX15, BARX1, CFAP61, SAMD11, MINAR2, HAO2, PKHD1L1, C2orf92, HES3, LIME1, GNMT, BCLAF3, LRRC73, DOK4, POTEF, TP63, TMIE

Silenced gene: BLTP2
